CRCGN015_MCF10A_48H:E09
Homo sapiens, Harmonizome dataset Carcinogenome Chemical Perturbation Carcinogenicity Signatures

methenamine 11.16 um perturbation at 48 h in MCF10A (Carcinogenome)

Set type: small molecule perturbation
Association: gene-small molecule perturbation associations by differential expression of gene following small molecule perturbation
Measurement: gene expression by L1000 assay

Increased expression (7):
- ANO10 (anoctamin 10)
- SNAP25 (synaptosome associated protein 25)
- TSPAN3 (tetraspanin 3)
- GSTZ1 (glutathione S-transferase zeta 1)
- PRKCH (protein kinase C eta)
- NOL3 (nucleolar protein 3)
- OLFML2B (olfactomedin like 2B)

Decreased expression (14):
- S100A8 (S100 calcium binding protein A8)
- NPDC1 (neural proliferation, differentiation and control 1)
- MKNK1 (MAPK interacting serine/threonine kinase 1)
- PCCB (propionyl-CoA carboxylase subunit beta)
- VDAC1 (voltage dependent anion channel 1)
- TXNDC9 (thioredoxin domain containing 9)
- AKR7A2 (aldo-keto reductase family 7 member A2)
- ADH5 (alcohol dehydrogenase 5 (class III), chi polypeptide)
- STARD7 (StAR related lipid transfer domain containing 7)
- DERA (deoxyribose-phosphate aldolase)
- AKR7A3 (aldo-keto reductase family 7 member A3)
- CHST10 (carbohydrate sulfotransferase 10)
- ZNF84 (zinc finger protein 84)
- CSF3R (colony stimulating factor 3 receptor)
